Organism: Mus musculus (genes given as human orthologs)
Source: Harmonizome dataset RummaGEO Gene Perturbation Signatures
Set type: gene perturbation
Association: gene-gene perturbation associations by differential expression of genes across RNA-seq samples from NCBI GEO
Measurement: gene expression by RNA-seq

Increased expression (156):
ABHD4, PARN, KLHL22, MCRIP1, EDEM2, WDR27, DIPK2B, NUP43, OFD1, RPL10, BRCA2, RPL3, ANKRD42, TBCD, ZFP36L1, DDI2, ANKRD16, CDKL1, RPS23, LRRC8D, RGS3, STAM2, IFNAR1, WDR19, MED10,
ZNF688, RPL26, RCC2, ATL1, CERS6, MLEC, PHLDB2, FABP12, METTL27, RPS14, SHMT1, DIP2B, JPT1, FBXW9, FSTL4, CMAS, ADAMTS6, RACK1, BTG1, PERP, CCND2, RPL17, CD63, AMDHD2, ZNF326,
LSM11, RPS16, METTL9, ASXL1, VPS33B, SMIM22, NR2C2AP, SLC2A1, RPS18, WNT5B, MARCO, ELOVL7, SERPINB2, AAAS, MAP1A, GPRC5C, BRDT, RAD17, RPL13A, RPS20, CILK1, SLC39A11, SHISA4, RPL36A, SLC1A4,
PLK2, TMEM130, SLC5A9, EXOSC2, SPRY2, BEX2, H3C1, CHD4, FIBP, GTF2F2, PIK3C2B, NRARP, GEMIN5, NFRKB, SNTB1, HGH1, SLC27A4, INHBA, ASTN2, PLXNA1, ARHGAP32, RBMX2, SHKBP1, ULK4, PTCH1,
CDH4, IAH1, SYNPO2L, PWWP3B, RPS4X, RPS27A, TMEM171, CLDN5, AHRR, POLR3G, CDK5RAP3, SORCS3, EIF3D, LBHD2, EEF1A1, TENM4, EGFL7, SLC38A1, SLC39A7, GRN, EIF1AD, LIN28B, LIMK2, FAM32A, ITFG2,
FRRS1, KLHL6, DEPDC7, TTC5, VSIG10, PCDH17, MCRS1, ASPSCR1, RINT1, RPL39, USP51, XKR8, ZWINT, STARD5, RNF144A, GRHL2, ARHGEF2, URI1, PCDHGC4, SLX1A, N4BP3, LHX6, C1orf115, CC2D1B, RTN4,
JMJD4, ASL, CASZ1, ZDHHC2, HAUS8, FCHSD1

Decreased expression (269):
OXR1, SNAP23, QSER1, TBC1D10A, ACSL6, RHOBTB1, FAM107A, TNFRSF21, MAX, RGCC, MTR, KCND3, BNIP2, UBE2D1, FRMPD3, SUN1, SORBS3, RUNX3, CCDC117, OSBPL1A, KCNA5, E2F6, DARS2, PDXK, PCNT,
SEC14L1, RPL3L, LRRC58, ITGB1BP2, SLC5A1, MAPK14, TPM1, TMOD1, PLEKHF1, SIAE, NDUFAB1, UQCRFS1, TTC7A, GADD45G, GPT, ATOH8, PTGES3, KHDRBS3, MRPL39, SETBP1, NSUN5, B4GALT4, RYR2, LRAT, RHBDL3,
SLC10A6, IGFBP3, JPH2, REEP5, PREX2, NDEL1, INAFM2, JADE2, ASB2, AQP9, NPTN, TCAIM, OGN, KCNG1, TAC1, MAP3K6, MAPKAPK2, HSPA1A, TSC22D3, FZD4, RBM24, ARL13B, FLT1, IL18BP, SCOC,
BCL2L1, SHANK3, NAE1, SLC25A47, CLEC9A, DNAJB1, PKP3, OAT, RNF123, IRAK2, TMEM25, MYOT, MAN1A1, CEBPB, SEC14L5, PIM3, DUSP7, CAMK2B, ADRA1D, MCF2L, RHOT1, BCL6, FUNDC1, KLF12, ZNF366,
TMEM266, TZMP1, CMSS1, SLC43A3, IFNGR1, SMCO1, LGALSL, SEMA6B, TLE5, LIFR, H2AC19, PYURF, WNK2, MAP3K5, P4HA1, ANKRD9, DPP9, TRAK1, GHRL, VEGFA, TIPARP, SLC16A1, NOL7, SGPP1, PLEKHB2,
ETFBKMT, CDC37L1, MFF, CMYA5, ASPH, WHRN, MSI2, KLF13, GPR22, MAFF, NFE2L2, PTPRR, SUSD6, UBE2J1, RBM38, ANXA11, OSMR, PNPLA3, C12orf42, PITX3, TAGAP, ANKS1A, TTLL1, SLC4A8, DNAAF3,
PANK4, ROCK1, ERC1, EGLN3, TMEM150C, OXT, DNTTIP2, ANK1, NFIX, FDX1, AK4, MMRN1, CLASP2, CYTH1, CTSC, CACNA2D1, KTN1, RNF128, CDC42EP4, HNMT, SGMS1, MTIF2, MAP7D1, CHRD, INHA,
MBD1, SPRYD7, SYNC, FAM117B, HOMER1, CUX2, KCNK3, DDIT4, FKRP, SLC38A3, SLC44A2, RPRD1A, HSPH1, CEBPD, TMEM60, LPIN3, PCP4L1, TMEM123, GSTK1, ADAP2, KCNJ12, EHD1, UCN, HIPK1, TTN,
SMAP2, MSRB2, PIK3R1, NFKBIA, RAB3A, CLCC1, MINDY4B, ZNF592, CLIC4, ENHO, GPSM1, PHTF2, NMB, NOCT, JDP2, CMBL, A4GALT, CNOT7, TMEM100, AGTPBP1, DEPP1, NBL1, HCCS, CYS1, EPHA6,
NENF, ARRDC2, TIMP4, CMC4, USP2, SLC16A10, TRARG1, DRAM1, TNNI3K, TINAGL1, PLOD2, ALAS1, HRC, TMEM82, LMX1A, SLC45A3, LRG1, IDUA, ZHX3, INKA2, LARGE1, FAM131A, PER2, TMED5, YIPF4,
KIFBP, YJEFN3, AOC2, PPEF2, KLF15, ARRDC5, SYT7, CASTOR1, KBTBD3, LIN7A, ADGRG1, GCDH, ITPRIPL1, PLIN4, SULT1A1, HHATL, IRF2BP2, FAS, SPSB1

Gene list: GSE149010_0_v_4_dars2_mouse
k002000128 wt 1 heart ear tag abk sex ckmm cre wt/wt dars2 fl/wt age week vs dars2 ko heart ear tag abk sex ckmm cre tg/wt fl/fl age (RummaGEO, )
Study: GSE149010
Link: https://rummageo.com/term-search?q=GSE149010
